Tinidazole-1200 mg/kg in CMC-Rat-Liver-1d
Rattus norvegicus, Enrichr library DrugMatrix

Set type: genes differentially expressed in rat or human cells and tissues after a compound
Resource: https://ntp.niehs.nih.gov/drugmatrix/

Up-regulated or higher (292):
Cyp3a18, Hmga2, Enpp2, Rack1, Atp5pb, Calm2, Rps3a, Dstn, Fgb, Nme1, Col18a1, Nop9, Msmo1, Jagn1, Acta1, Nlgn2, Prdx1, Slc2a2, Fgf2, Idi1, Slc3a2, Xylb, Herpud1, Col4a1, Sod1,
Slc25a10, Sert1, F5, Dnase1l3, Cyp51, Cyp3a23-3a1, Trak1, Fabp7, Slc25a3, Cox5a, Hsd17b2, Stbd1, Nqo1, Apoc1, Exosc4, Acaa1b, Tnf, Lyve1, Sub1, Hspb8, Fads1, UGT1A6, Hspb6, Nifk, Pnpla2,
Cox8b, Rnls, Cfi, Fabp1, Pbld1, Dnaja2, Dhrs3, Cyp1a2, Tnni3, Dsp, Ugp2, Atp6v1f, Acsl1, Glod5, Slc37a4, Zfp354a, Psmc1, Alas2, Echs1, Actn2, Ldhb, Ppp4r3a, Npm1, Cpn1, Rpl10,
Slc38a2, Mgst1, Alad, Rhoa, Gjb1, Pgap6, Psmc4, Ttn, Slc38a3, Sdc2, Gsr, Tmed9, Foxa2, Wbp1l, Apoe, Cyp7a1, Ak3, Aox1, Asgr2, Utp3, Ephx1, Psmd2, Alas1, Rad23b, Tsku,
Fbxo9, Rps15, Ctsc, Cyp2c6, Abcc2, Cpped1, Pgrmc1, Nedd4l, Kti12, Sc5d, Acadl, Ugt2b15, Asgr1, Gar1, Hadhb, Il6r, Eif2s1, Atp5mc2, Dpyd, Lamp2, Cd302, Tpsb2, Mogs, Lrpprc, Rpl39,
Npc2, Snrpel1, Mlycd, Snrnp25, Cox6a2, Acaa2, Kmt2b, Ang, Wbp2, Ppif, Creg1, RGD1561181, Rpl29, Dcxr, Slc25a30, Cpq, Cdo1, Mtss1, Tst, Son, Jade1, Gstt3, RGD1563521, Ctsl, Stradb,
Naa60, Cyp2c11, Lamp1, C1qbp, Mvk, Sparc, Dynll2, Use1, Pon1, Akr7a3, Rex1bd, Glyatl2, Eif4a1, Atp5po, Cryab, Abhd14b, Ccdc86, Bri3, Eif2s2, Slc25a20, Rdh16, Isca1, Hp, RGD1565157, Mrpl17,
Cp, Cpt1a, Ces1c, Rpl21, Ndufa3, Mfsd2a, Cycs, Ifrd2, Gch1, Nit1, Fhl2, Araf, Nherf1, Cldn3, Napa, Ndufaf8, A2m, Hibadh, Hspa8, Gnpnat1, Hacl1, Gclm, Psma6, Hmgcs1, Cebpa,
Retsat, Fbp1, Serpina3m, Scarb1, Hprt1, Fth1, Ebpl, Hnrnpa1, Klf9, Gsta2, Ptpn21, Kcnt1, Nme3, Cyb5a, Mst1, Ndufb10, Gstm1, Fh, Tmbim6, Vps29, Kdelr1, Ppcs, Eef2, Exosc5, Azgp1,
Acox1, Ybx1, Urah, Ppp2r1b, Jtb, Adh4, Reep6, Uox, Plg, Eci3, Gadd45a, Sar1b, Ckm, Atp6ap2, Mrpl14, Minpp1, Pxmp4, Csad, Nsa2, Hspe1, Nsdhl, Retreg1, Ap2m1, Slc27a2, Cavin3,
Dhtkd1, Pgcka1, Popdc2, Sds, Hmgcr, Nop53, Ibsp, C4bpb, Slc22a1, Cdv3l1, Prph, Stard10, Bola1, Ebp, Myl3, Psmb3, Tat, Gamt, Ivns1abp, Tcp1, Tmem97, Rpl10a, Pigr, Rpsa, Akr1c14,
Smad5, Klkb1, Cpt2, Psme1, Arg1, Cyp2e1, Polg2, Tns1, Rcl1, Map2k5, Selenbp1, Slc10a1, RGD1564906, Fmo3, Pabir1, Srsf5, Banf1

Down-regulated or lower (308):
Havcr1, Hao2, Ccl6, Fkbp11, Serp1, Nt5e, Psmb9, Gchfr, Mgmt, Rps11, Fcna, Depp1, C3, Tmem176a, Apoa5, Pc, Ssr3, Avpr1a, Gcgr, Cnot8, Mrpl10, Rab38, Tmpo, Cdh1, RT1-Da,
Plac8, Nptxr, Mtarc2, Inhbe, Zfp36l1, Alb, Cpb2, Tent2, Cyp2c22, Ndufv2, Acsl4, Uqcc2, C18h18orf32, Abtb2, Lias, Lage3, Rps19, Prodh1, Park7, Rarres2, Rpl6, Rab5if, C13h1orf115, Nr1h4, Fmo1,
Atp5mc3, Lypla1, Pdia4, Rpl23, Cox7b, Rab29, Comt, Pmpca, Pxmp2, Samm50, LOC120101643, Kank1, Ctsf, C1qa, Psmb7, As3mt, Oaf, Adtrp, Uqcrh, Nfib, Dusp11, Stac3, Rpp14, Cnppd1, Aldh3a2,
Slc19a2, Emc10, Atp5f1c, Akr1d1, Ldhal1, Kctd6, Ankrd13c, Atp5f1a, Osgin1, Cideb, Cstb, Creld2, Yipf1, Khk, F10, Cxcl12, Mrps7, Acly, Atp6v0b, Pts, Hspa5, Auh, Uba2, Msrb1, Mat1a,
Tbca, Iah1, Abcb11, Lrp11, Txn1, Ran, Fndc3a, Slco2b1, C1qc, Ivd, Nupr1, Glul, Cyp2a2, Pklr, Cisd3, Dnaaf9, Adh1c, Scp2, Mrps11, Ppp1r3c, Rbp1, Timm10, Spp2, Sec11a, Sdhb,
Csrp1, Mxd4, Dpys, Mtch2, Wfdc2, Bsg, Arhgef19, Acp2, Notch2, Smim14, Ndufb8, C1galt1c1, Slc34a2, Acad8, Pnrc1, C1s, Selenof, RGD1309362, Pmvk, Zfand6, Shfl, Ddc, Ube2l6, Pgk1, Cdh17,
Pccb, Arap1, Trap1, Serpina3n, Pfdn1, Chmp5, Tmem256, G6pc1, Hmgb1, Mbl1, Map4k3, Gldc, Chchd3, Txnip, Chka, Selenop, Fgf9, Slc22a7, Cops9, Pemt, Mtarc1, Tsen34, Dnpep, Cdc50a, Bckdhb,
Nap1l4, Dpagt1, Dnajc15, Serpina3c, HSD3B, Naxd, Thap3, Rpl32, Pyroxd2, Atp5f1d, Ssr2, Prdx4, Tgoln2, Vegfa, Enpp3, Eif5, Mrps25, Nipsnap1, Serpina10, Gckr, Psmb10, G0s2, Prelid1, Psmb4, Ca3,
Rab17, Aadat, Uso1, Immt, Sult2a1, Enpep, Itih4, Kynu, Clec4f, Fahd2a, Tagln2, Nrep, Acadm, Tpt1, Lman1, Ttc13, Nomo1, Bkgd, Acadvl, Adi1, Rbis, Lrp1, Cd1d1, Eef1b2, Cd74,
Carhsp1, Sult1a1, Ubl3, Hnrnpk, Tyrobp, Lamtor2, Tnfrsf9, Serbp1, Hmgn1, Tacr1, Prodh2, Tsc22d1, Cisd1, Fetub, Fads2, Tmem50a, Hrg, Mpc1, Cops4, Tubb4b, Slc40a1, Fasn, Cxxc5, Rnf10, Echdc2,
Ppa1, Rnf19a, Pnp, C2, P4hb, Gbe1, Baat, Cul3, Nsmaf, Rnase4, Abcc6, Rps6, Gnmt, Gk, Hadh, Sult1e1, Hnrnpm, Phb2, Spcs3, C5h1orf210, LOC690768, Lipc, Pecr, Adipor2, Clpx,
Rida, Dexi, Lhpp, Pck1, Cth, Ei24, Gc, Snw1, Rps8, Lsm10, Mif, Srd5a1, Kmo, Mrps12, Itih3, Tmed7, Mrpl16, Aadac, Ssx2ip, Mrpl28, Rps20, Insig2, Gls2, Nfe2l2, Mrpl15,
Tspan12, Tarbp2, SULT1C1, Dapk1, Mpnd, Bmal1, Klc4, Hsd17b6
